Ifosfamide-143 mg/kg in Saline-Rat-Heart-5d
Rattus norvegicus, Enrichr library DrugMatrix

Set type: genes differentially expressed in rat or human cells and tissues after a compound
Resource: https://ntp.niehs.nih.gov/drugmatrix/

Up-regulated or higher (324):
Sgcb, Me1, Bzw1, Hsbp1, Rps8, Hbp1, Obscn, Phldb1, Pdk2, Trappc6a, Nedd4, Slc37a4, Ccdc80, Il6st, Calm3, Pgp, Gmpr, Phb2, Atp5pb, Man2c1, Hmox1, Ttc19, Asb8, Itm2c, Prps1,
Ivd, Cox6a2, Nfe2l2, Bri3, Wsb2, Ivns1abp, Cxcl11, Naxe, Sod2, Sumo3, Bzw2, Sptbn1, Tpt1, Rrad, Srsf5, Ntmt1, Dcn, Grn, Rxrg, Acadm, Vegfb, Adprhl1, Lmbrd1, Slc25a3, Txn1,
RGD1561181, Scn1b, Lamp1, Cpd, Phlda1, Mrpl45, Ckm, Cdc42, Psmg1, Napa, Plpp3, Dars1, Snw1, Capg, Prdx1, LOC364802, Man1c1, Nedd4l, Hspa5, Snrpel1, Slc12a7, Pcca, Acadvl, Stradb, Slc25a20,
Pfdn5, Cd63, Bckdk, Btbd1, Ctbp1, Cavin3, Get4, Cs, Psme1, Penk, Dlc1, Klc1, Eci3, Ap2m1, Smpd1, Cisd1, Hadhb, Mccc1, Tmem126a, Ppm1b, Hltf, Ldhb, Acadl, Fh, Aoc3,
Gypc, Npm1, Ppp1cb, Hmgn3, Pitpnb, Jtb, Sdhb, Cacna2d1, Pnpla2, Pole4, Afg3l2, Abcf1, C1qbp, Klf9, Sparc, Fbxw5, Ibsp, Ppp2ca, Hprt1, Slain2, Bola1, Rps15, Gpihbp1, Acox1, Anp32e,
Igfbp3, Plrg1, Tspan3, Sod1, Coa5, Pgam1, Ccdc141, Fez2, Mpc1, Hspe1, Pmpca, Poglut3, Clns1a, C1h11orf58, Txnip, Nek7, Rpl23, Ldha, Eif2s1, Rps10, Tfam, Scamp4, Dhrs7c, Cyb5b, Mrpl28,
Ddi2, Gpcpd1, Mtarc2, Cd36, Cpt1b, Ipo13, Klhl41, Puf60, Aldh3a2, Casq2, Selenow, Rheb, Psmc1, Pfkm, Rps19, Wdr13, Snrnp27, Dock9, Rpl39, Bnip1, Ankmy2, Ndrg4, Ephx2, Trappc2, Cops4,
Lrpprc, Mgmt, Gstp1, Sgta, Egln1, Bpnt1, Gipc2, Sdcbp, Churc1, Selenop, Acads, Derl1, Rpl10, Hk1, P4hb, Lamb2, Nedd8, Pttg1ip, Ube2b, Canx, Tmed2, Dennd2b, Ltap1, Gyg1, Snx33,
Samm50, Fam76a, Timm10, Psmd2, Nnt, Rpl10a, Cryab, Plpbp, Jade1, Hnrnpk, Tcp1, Akr1b1, Ccdc47, Rhot1, Ephx1, Cpne3, Xpo7, Dsp, Kansl2, Gja1, Glul, Doc2g, Herpud1, Spcs3, Mrpl11,
Pola2, Hspb8, Dek, Pdlim1, Mrpl18, Plcg1, Ints14, Tmem14c, Ddc, Rps6, Git2, Smim7, Sec11a, Tle5, Lamtor1, Psmb3, Mlycd, Sdhd, Ankrd10, Acsl1, Fth1, Rraga, Dusp3, Fitm1, Lypla2,
Ube3c, Acyp1, Hspb6, Ak3, Trap1, Phlda3, Mfn2, Pccb, Gpc1, Bhlhe41, Ndufaf8, Sesn1, Fkbp1a, Hnrnpa1, Vps25, Ppfibp1, Atp5po, Fhl1, Pdk1, Use1, Urod, Sub1, Tceal9, Mrpl17, Camk1,
St6galnac2, Emc2, Pik3ip1, Itga7, Vdac2, Ciapin1, RT1-DMb, Tmem256, Atp5mc2, Polr2g, Echs1, Rack1, RGD1564906, Cep85, Map2k1, Eif5b-ps1, Hibadh, Nploc4, Ybx1, Cox7b, Nap1l4, Tmem65, Exosc4, Nomo1, Tubb4b,
Ndufb10, Furin, Kat2b, Slc16a1, Cidea, Ap1s2, Tmem82, Nrbp2, Usp14, Zfp330, Zbtb7a, Fmc1, Acaa2, Ppif, Cxcl12, Retsat, Pgk1, Gnpat, Rab11a, Rab12, Mavs, Usf2, Psma5, Cox5a

Down-regulated or lower (275):
Mfge8, Med1, Pxmp2, Pacc1, Acbd3, Hrg, C7h8orf82, Rsad2, Zfp36l1, Mag, Hand1, Itgb1bp2, Idh3g, Aldh6a1, Slc25a4, Tpm1, Park7, Sert1, Sorbs1, Adora3, Tnfrsf12a, Atp5mc3, Son, Btg2, Nudt4,
Psmb4, Baiap2, Plec, Myl3, Vdac3, Mtx2, Igfbp5, Rpsa, Pde4dip, Postn, Kgd4, Rbm22, Psmb7, Alas1, Bsg, Kcna2, Rarres2, Idh3a, Cavin2, S100a9, Vps51, Prph, Swi5, Trio, Pts,
Clpx, Clic2, Ghdc, Rpl35a, Sparcl1, Cdh13, Rpl29, Srrm2, Dnajc15, Pcbp1, Eif5, C13h1orf115, Hspb7, Btf3, Lamtor2, Eln, Urm1, Arid2, S100a4, RT1-Da, Psmb10, Pgap6, Dennd5a, Scp2, Mrpl3,
Tyrobp, Notch1, Pkdcc, Serf2, Top1, Glod5, Akt2, Rsrc2, Gnb1, Ndufb8, Atp5mf, Dyrk2, Fhl2, Smap2, C20h6orf136, Acta1, Ndufv2, Kmt2b, Zfp638, Smad5, LOC690109, S100a16, Flna, Hmga2, Hdac7,
Hcfc1r1, Ran, Tnfsf12, Chst10, Marcks, Ehd2, Popdc2, Ndufb7, Ywhah, Irf9, Ppp1ca, Kank1, Akt1, Pabir1, Fads3, Sar1b, Dram2, Psmd4, Sox18, Alas2, Acta2, Csrp3, Pef1, Rpl32, Tagln2,
Luc7l2, Tgm2, Vegfa, Rpl6, Mrpl42, Xirp1, Lmcd1, G0s2, Pck1, Ndufb11, Ubl3, Snx5, Asic3, Wars1, Mlip, Tnni3, Vim, Ybx3, Nfib, Ppp2cb, Hao2, Atp5mc1, Cfl1, Ngdn, Mtmr2,
Tns1, Hnrnpm, Pdk4, Mgat3, Pan3, Rps17, Trim72, Lamb1, Mrpl41, LOC120101643, Bpgm, Cycs, Shank3, Nisch, Lmod2, Rhoc, Rnf139, Nlgn2, Mybpc3, Tacr1, Khk, Papss1, Bmal1, Uqcc2, Hacd1,
Ndufb5, Lyz2, Adgre5, Col6a3, Abra, Cd74, Uqcrh, Pcsk7, Pecr, Prr14, Acat1, Fam111a, Ppp1r3c, Lage3, Mdh2, Atf3, Atp5f1c, Ccn2, Dot1l, Araf, Hspa8, Baat, Mrpl16, Tppp3, Eif4a1,
Myadm, Rps3a, Tcf4, Rtl8a, Rnps1, Zfp644, Macrod1, Fos, Spink8, Slpi, Mrps16, Hopx, Apoo, Cox18, Ppp2r1b, Casq1, Rhoa, Lgals1, Fabp4, Ndufs6, Psma6, Myh11, Ndufs7, Ccni, Mgp,
Capn15, Slc4a1ap, Pxdn, Anpep, Palm2akap2, Tpm2, Abcb6, Bach1, Cav1, Fxyd2, Ndufa10l1, Ccng1, Id3, Pdlim3, Ifrd1, Ndufs2, Pnrc1, Mrps5, Mrpl30, Adamts1, Rd3l, Mrps35, Chchd3, Ltbp4, Etfb,
LOC120102456, Nrep, Immt, Col4a5, Banf1, Chordc1, Cox8b, Oxa1l, Ndufa5, Mrps28, Id1, Dync1li2, Tmcc2, Ehd1, Htra3, Tfrc, Rps11, Msrb1, Faap24, Nptxr, Uqcrc2, Ehd4, Slc4a3, Atp5f1a, Dusp2
